Organism: Homo sapiens
Source: Enrichr library LINCS L1000 Chem Pert
Set type: genes differentially expressed after treatment with a drug or compound
Resource: https://clue.io/

Up-regulated or higher (29):
ACTB, AKR1C1, APEH, APOC4, ARPP19, ASB4, ASMT, ATXN7L1, B3GALT1, BCL2, CASP10, CHCHD7, CLDN7, COL5A3, CRB1, DAO, EPHA7, ERG28, FGFR2, GRK4, HCK, HEBP1, HLF, HLTF, PSMA7,
RETREG2, SKIC2, SPR, ZNHIT2

Down-regulated or lower (68):
- AASS (aminoadipate-semialdehyde synthase)
- AGL (amylo-alpha-1,6-glucosidase and 4-alpha-glucanotransferase)
- ALOX5AP (arachidonate 5-lipoxygenase activating protein)
- ANK1 (ankyrin 1)
- APLNR (apelin receptor)
- BICD2 (BICD cargo adaptor 2)
- CAD (carbamoyl-phosphate synthetase 2, aspartate transcarbamylase, and dihydroorotase)
- CAPG (capping actin protein, gelsolin like)
- CCDC30 (coiled-coil domain containing 30)
- CEP76 (centrosomal protein 76)
- CMKLR1 (chemerin chemokine-like receptor 1)
- COLGALT2 (collagen beta(1-O)galactosyltransferase 2)
- COPS7B (COP9 signalosome subunit 7B)
- CPD (carboxypeptidase D)
- CRHR2 (corticotropin releasing hormone receptor 2)
- CTNNAL1 (catenin alpha like 1)
- CXCR5 (C-X-C motif chemokine receptor 5)
- CYLD (CYLD lysine 63 deubiquitinase)
- CYP1A2 (cytochrome P450 family 1 subfamily A member 2)
- DEFB1 (defensin beta 1)
- DICER1 (dicer 1, ribonuclease III)
- DNMT1 (DNA methyltransferase 1)
- DTX2 (deltex E3 ubiquitin ligase 2)
- EID1 (EP300 interacting inhibitor of differentiation 1)
- ENDOU (endonuclease, poly(U) specific)
- EPHA3 (EPH receptor A3)
- FGFR4 (fibroblast growth factor receptor 4)
- H2BC8 (H2B clustered histone 8)
- HMOX1 (heme oxygenase 1)
- HNRNPH2 (heterogeneous nuclear ribonucleoprotein H2)
- HOXB8 (homeobox B8)
- ICAM2 (intercellular adhesion molecule 2)
- IDH3A (isocitrate dehydrogenase (NAD(+)) 3 catalytic subunit alpha)
- IFNA14 (interferon alpha 14)
- IFT74 (intraflagellar transport 74)
- INF2 (inverted formin 2)
- IQCH (IQ motif containing H)
- KCNK15 (potassium two pore domain channel subfamily K member 15)
- KCNK5 (potassium two pore domain channel subfamily K member 5)
- KLHL9 (kelch like family member 9)
- LAMP2 (lysosome associated membrane protein 2)
- MAP7 (microtubule associated protein 7)
- MTCL1 (microtubule crosslinking factor 1)
- MVB12B (multivesicular body subunit 12B)
- NOX1 (NADPH oxidase 1)
- NPAS1 (neuronal PAS domain protein 1)
- NPAS2 (neuronal PAS domain protein 2)
- NRIP3 (nuclear receptor interacting protein 3)
- NRTN (neurturin)
- NRXN2 (neurexin 2)
- OR10J1 (olfactory receptor family 10 subfamily J member 1)
- P2RY14 (purinergic receptor P2Y14)
- PLXNB2 (plexin B2)
- PPID (peptidylprolyl isomerase D)
- PRDM5 (PR/SET domain 5)
- PRPF18 (pre-mRNA processing factor 18)
- PSG1 (pregnancy specific beta-1-glycoprotein 1)
- RBCK1 (RANBP2-type and C3HC4-type zinc finger containing 1)
- SEC23A (SEC23 homolog A, COPII component)
- SFRP1 (secreted frizzled related protein 1)
- TBC1D1 (TBC1 domain family member 1)
- TM4SF1 (transmembrane 4 L six family member 1)
- TSPAN3 (tetraspanin 3)
- UCP3 (uncoupling protein 3)
- ULK2 (unc-51 like autophagy activating kinase 2)
- YRDC (yrdC N6-threonylcarbamoyltransferase domain containing)
- ZFAND5 (zinc finger AN1-type containing 5)
- ZNF407 (zinc finger protein 407)

Gene list: CPC015 HT29 6H-ritanserin-10.0
